Gene set: LIN28A
Species: Homo sapiens
Database: Harmonizome dataset CM4AI KOLF21J CRISPRi Gene Perturbation Atlas
Description: lin-28 homolog A (C. elegans).  (NCBI Entrez Gene Database, 79727)
Set type: gene perturbation
Association: gene-gene perturbation associations by differential expression of gene A following perturbation of gene B
Measurement: gene expression by RNA-seq

Increased expression (227):
CCDC13, RPE65, VWA3B, NCF1, PROB1, PSMA8, GALNT9, APOL6, CYP2J2, NUTM2D, PLGLB2, OR2A7, SLC2A5, ZMYND15, RAPSN, PSCA, TSPAN16, PLA2G5, CABCOCO1, TMEM132D, RGPD4, PLPP4, IL2RA, TTC5, SLC26A1,
IGFL2, PARP3, RPL23A, SLC6A18, CFHR3, MYO1G, IL2RG, WEE2, REM1, SEC61G, CYP26C1, CELF6, NXPH4, AIG1, IL5RA, OTUD6A, KHDC3L, ADH1B, LRG1, DSG3, OR2J3, DAPP1, KCNE4, UMOD, TNFSF15,
CASP4, WNT8B, SLC30A8, MILR1, PI15, LY6S, ALDOB, MT3, RAG1, YIPF7, ST6GALNAC1, CCER2, ALX4, ADGRG3, OR2T8, STYXL2, VSIR, CCN6, MDFIC2, NLRP2B, H2AC19, UBE2L5, CHCT1, ATP5MGL, PCARE,
SPMIP9, PLAAT2, CXCL11, LMNTD1, GRAP, LEF1, AWAT2, IL6, C1orf162, SCRT2, ANXA13, GOLGA6L2, FAM43B, PCDHB10, SAA4, C9, C6, LY6H, GCSAM, KL, SLC22A8, LRRC72, LRRC71, FAM131C, OOSP1,
PGA5, KLHL33, LOC105378220, PPEF2, EDN3, SYNE3, HHATL, VNN2, CRYBB3, CLRN1, HSPA1L, HAVCR1, KCNK4, EGR2, OR51F1, C9orf57, GP1BB, PDCD1, SMYD1, HTR2A, DES, TIGIT, SERINC4, CYP4F22, HKDC1,
KISS1, CHCHD4, DLX2, SLC6A20, LYPD4, LMX1A, PPP1R27, GOLGA8Q, IL10, VWA3A, PLEKHS1, NPBWR1, PAGE2, CLEC4D, EMP1, FOXE3, WNT7A, P2RY10, PHOX2A, MSANTD1, CACNG3, ABCD2, ANXA8, GALNT5, GPBAR1,
GCSAML, CD1C, TRAF3IP3, AQP1, NEUROD4, IL10RA, NWD1, MS4A12, NNMT, OR2AE1, CLEC2B, CHRM4, SLX1A, SMCO3, FAM161B, UTP20, TMA7, GPRC5A, CAPN11, GTF3C3, NPIPB7, PRKCD, FXR2, FAM20C, CYP2S1,
ZBTB3, COL13A1, USP30, MCTS1, SLC67A1, PABPC4, FMO1, VPS4B, PCP4, TRIM73, FAM3D, UQCC2, SERF2, HES4, NDUFA10, TMEM161A, PHC1, DOCK1, COL23A1, C5orf63, NAP1L3, CYCS, CTDSP1, ORMDL1, RPLP1,
NAXD, ELL2, TFG, EXOSC9, CLTC, DCAKD, C6orf89, PYGM, SCFD2, TUBG2, BAG3, TMED4, RAB23, SLC25A16, SBF2, NR1D2, RPL7, CDC25B, SCGB3A2, SCAMP3, SLX9, SLC45A4, IKBKE, DHDDS, RPLP2,
LYAR, NHERF1

Decreased expression (86):
GJC3, C9orf153, CNTN5, PCDHB12, ZNF582, GPR162, EFCAB5, LIN28A, ETS1, KTI12, RBM27, VSTM5, HTR1D, COMMD3, KLHL1, GUCY2F, NPIPA7, RAG2, PDF, ECEL1, CD160, PRELP, IGFL4, RTN4RL1, SPDYE17,
KLRF1, HSPB6, SP140, SCARA5, ASB9, FOLR1, HNF1B, TSGA10IP, IL1A, DPRX, FAM151A, MYH7B, IFI35, MUC19, DDR2, ATCAY, BEND7, DCX, TFPI, DNAJC24, TNS1-AS1, MRPS22, PTPN1, ZGRF1, RNF152,
SYNM, SNED1, CLN6, CEP68, SPAG7, IGF1R, BCORL1, FOXL2, ZNF317, JMJD6, KCNG3, APLF, ABHD8, C8orf88, IL11RA, MICU3, TMCC1, AKR1E2, SLC7A14, OAS3, PKNOX2, TEAD2, COMMD1, GRK7, ZFHX2,
ZBED8L, RIMS3, RHOT2, SRSF1, SFRP5, CDH2, C5AR1, SLC39A14, GMDS, PPP1R12C, CLN8
